ZNF134
Homo sapiens, CM4AI KOLF21J CRISPRi Gene Perturbation Atlas, Harmonizome

Up-regulated genes (246):
ACP7, AFAP1L1, ALG10B, ALX4, ANKRD20A1, ANO3, APOBEC4, APOC4, APOL1, ARHGAP39, ARL5C, ARSF, ATF4, ATG4A, B4GALNT1, BCL3, BDKRB1, BDKRB2, BGN, BHLHE40, BNC1, BST2, C10orf67, C11orf96, C22orf42,
C5AR2, C6orf58, C8orf74, C9orf85, CABCOCO1, CACNA1A, CALML6, CASR, CCDC152, CCDC9B, CCER1, CD226, CDH10, CDH22, CERS3, CFAP299, CFAP47, CFAP52, CGB3, CHCT1, CHRNA10, CHRND, CIAO2B, CLEC4C, CNOT11,
COX14, CREB3L3, CTAGE9, DAO, DISP2, DMBT1, DMRTC2, DNAJC5G, DPPA3, DSG3, EBF3, EDNRB, EMCN, ENG, ERICH3, ERVMER34-1, ERVV-2, FAM90A1, FBXO40, FOXS1, FSAF1, FXYD6, GATA4, GDF7, GH2,
GIP, GM2A, GPR101, GPR150, GPR179, GUCD1, GZMM, H2AC1, HAO2, HAS1, HES2, HGF, HJV, HKDC1, HPD, HPGDS, HPR, HSD17B13, HTR4, HTRA3, HYOU1, IDO2, IL10RA, IL17B, INHBC,
INSM1, IQCN, ISL1, ISL2, ITIH3, KHDRBS3, KISS1, KL, KLF12, KLF4, KLHL1, LAIR1, LGALS14, LGALS4, LGALS7B, LIPK, LPAR5, LRRC43, LRRC71, LTF, MAMSTR, MAPKAPK2, MBD6, MCHR1, MEIG1,
MEOX2, MFAP4, MIP, MSX1, MUC21, MYLK2, MYO1G, MZT2B, NANOS3, NAT16, NFE2L3, NIP7, NPAP1, NPIPA8, NRAP, NTN5, NUTM1, NXNL1, NXPH3, OR13A1, OR2A42, OR2F1, OR52N2, OR8D4, PANX2,
PARD3B, PCDHA2, PEAR1, PECAM1, PECR, PF4V1, PGC, PGR, PIK3R6, PLA2G5, PNLIPRP1, PNMA5, PNPLA1, POTEC, PRDM16, PRKAG3, PRR20G, PRR29, PSMB6, PTX3, RAB39B, RAB3IL1, RAET1E, RCC1, RGPD3,
RGPD4, RIGI, RNF122, RNF17, RSPO3, RTCB, RTL5, RTN4R, RTN4RL1, S100A3, S100Z, SAP30L, SERPING1, SERTM2, SFTA2, SHCBP1L, SIRAL1, SLC17A3, SLC22A10, SLC22A25, SLC25A46, SLC2A5, SLC35G6, SLC6A18, SLC6A2,
SNCG, SOWAHA, SPACA3, SPATA31H1, SPATS1, SPDYE11, SPINT3, SRARP, SSTR5, SYCP1, SYNDIG1L, TACR2, TAS2R30, TBX18, TBXT, TCP11, TDRD10, TFAP4, TFRC, TIPE1, TMEM38B, TMEM40, TMPRSS4, TNFRSF9, TNFSF10,
TRAT1, TRIM31, TRIM67, TSSC4, TTLL2, TTLL9, TUBB8, UAP1, UNKL, USH1G, VGLL2, VPS36, VPS51, VTCN1, XCL1, ZFP28, ZNF25, ZNF492, ZNF649, ZNF98, ZPBP
